Gene list: CRCGN009_HEPG2_24H:N19
Species: Homo sapiens
Database: Harmonizome dataset Carcinogenome Chemical Perturbation Carcinogenicity Signatures
Description: auramine-o 39.6 um perturbation at 24 h in HEPG2 (Carcinogenome)
Set type: small molecule perturbation
Association: gene-small molecule perturbation associations by differential expression of gene following small molecule perturbation
Measurement: gene expression by L1000 assay

Increased expression (317):
CCDC92, CDPF1, INPP1, CNPY3, TIMP2, EVL, TRIB3, SQOR, LCN2, HSPA1A, KIFBP, STX1A, ARHGEF2, ABHD4, MTHFD2, MICALL1, IGFBP3, LRP10, PMAIP1, NPC1, ALAS1, NANOS3, LOXL1, MVP, CASC3,
TERF2IP, FOSL1, RFNG, PPARG, PRAF2, DDIT4, MTERF3, SNX7, UBQLN2, H2BC12, GPC1, NR1H2, RPS6KA1, CIAO3, H2BC21, NOL3, TXNRD1, SARS1, ATP11B, GFOD1, SQSTM1, LSR, E2F2, GHR, VAT1,
H2AC6, GFPT1, POLD4, STAP2, TBPL1, CSNK1E, GNAI1, ANKRD10, TSC22D3, BACE2, AARS1, NUP58, RAB11FIP1, NUDT9, PRR15L, ZFP36, GARS1, ADGRG1, BIRC2, MEST, STXBP1, EIF4EBP1, TOMM34, YIPF3, NOTCH1,
CLIP4, IER3, TRIM8, EPHB2, ANKRA2, CDC42EP1, CTSL, TNFRSF11A, GTPBP2, TESK1, ATF4, KLHL21, C2CD2L, DDB2, NPDC1, PLEKHM2, TP53, TGFB1I1, DGKB, JOSD1, MBOAT7, EIF3L, RUSC2, LOC128125814, GIPC1,
LARP6, VNN1, ZNF358, STN1, HMG20B, EGR1, RGS2, HKDC1, YARS1, EPS8L3, DGKI, H2AC25, EIF3D, LGALS4, IL4R, TES, FUT1, DUSP11, GADD45A, TAOK3, MYC, PRKCH, UPP1, PTPN12, TOR4A,
CAMTA2, NPTX2, CYP3A5, SMAD3, HOXA2, PPIE, IL1B, CAPN1, SYF2, TRIM13, TBC1D15, YIPF4, POLR3D, PTPRK, CIRSR, AHNAK2, TCEA2, DSE, ASCC1, B3GNT3, UNC13A, NSMAF, PLA2G4C, PTPRN2, MAST2,
TRAPPC6A, MTFR1, UNC5B, RHBDF1, MAPK12, HGSNAT, IGF2BP2, DNAJB12, RAB11FIP2, NCF2, CNTNAP3B, RIOK3, RELB, ATOSB, DNAJB2, MAD2L1BP, IMPG2, CDK7, TWF2, GABRA3, IFRD1, CYTH2, BCO1, RALA, WDR13,
CSRNP2, RAI14, RAP1GAP, PLK3, SIX3, TREM2, MAPK10, CPSF4, MTMR6, CDC42BPB, PLA2G2F, SLC26A4, PCDHB11, RB1CC1, CDKL1, GTF2IRD1, ST18, KYAT3, HPSE, HEYL, PPARD, SMIM40, CLK3, CYCS, SERPINB8,
BRSK2, NDST3, HMGA1, CDK5R1, TP53BP2, ZBTB17, SOX4, RIN3, CGRRF1, CAMKV, SRC, RRAGC, SUN2, LMTK2, ATP6V1H, NT5M, PIK3CA, FOXD1, VPS37B, SARM1, C5AR1, MAFF, PPP2R3C, SPSB3, STX3,
PILRA, HECTD3, KLK10, PYGB, ARID5B, PHKA1, GABRP, CD1D, CLEC5A, HDGFL3, MRPS10, TMEM140, TNFRSF1B, RAB21, YJU2B, ARAP3, CCNB1IP1, FEZF2, OLA1, H2AC7, ITGA5, POLH, ELOVL4, EVI2A, H2BC17,
TMC5, VNN2, CPEB1, TMEM184B, HIC1, MAP7D1, DYNC1I2, FABP2, GRM3, FNTA, PVR, LBP, TRPC4AP, KALRN, DUSP14, ULK1, RGS10, ZFAND1, GABRA5, NHLH2, BCL2L13, PTPN14, PPP1R11, CMKLR2, MPST,
SLC35F6, CMPK1, BUD31, PTCRA, BCL2L10, EPHB6, NUPR1, ADO, IFNAR1, GPR45, SULT1C4, IL1RAPL1, HSPBAP1, CASK, CTSD, CDR2L, NT5E, SLITRK2, PRKCD, E4F1, RPP38, H2BC4, CCDC68, NUDT11, DDX50,
VPS26A, PLA2G4A, PPP1R16B, IL10RB, PHF24, NKX3-2, FAABTP, DUSP6, LRP1B, B3GALT2, ROM1, MGRN1, HLX, AXL, PHAF1, MON1B, PHLDA3

Decreased expression (321):
PLEKHJ1, ISOC1, B4GAT1, MYBL2, PCCB, POLE2, ZW10, STMN1, PGAM4, PARP1, ST6GALNAC2, POLR2I, G3BP1, PROS1, PSRC1, HMGA2, CDK1, EPB41L2, PKIG, INTS3, PSMG1, TMED10, GNAS, TOP2A, DECR1,
NUP85, ITGAE, SUV39H1, MYCBP, RPIA, CCNA2, NT5DC2, IARS2, STUB1, AURKB, CD320, ERBB2, SKIC8, CEBPA, MRPL12, POLR1A, ADI1, TFDP1, PXMP2, CDK6, CHMP6, RUVBL1, CDC20, BLCAP, TSEN2,
PRCP, BIRC5, DHX29, FIRRM, CHEK2, AKR7A2, KDELR2, TUBB6, HEATR1, ABCB6, CCNB2, PLK1, ZNF274, MELK, HAT1, PGM1, PPIC, HACD3, BNIP3, RSU1, ACAA1, THAP11, NRIP1, NUCB2, LOC124907782,
SLC2A6, DAG1, ATP6V0B, STAT1, PIK3R4, LSM3, ARFIP2, GLRX5, PCBD1, TATDN2, DERA, ELAVL1, NLRP2B, TTC27, CRELD2, FBXL12, ICAM3, PSME2, NCAPG2, PAFAH1B3, GTF2A2, CDK4, SLC25A10, ELP5, LAGE3,
SRSF2, HMOX1, MLEC, GET1, ASF1B, RPA3, LRIG1, EGF, ABCF3, DFFB, COPS7A, PSME1, CENPX, WEE1, FBLN5, PGRMC1, TRIP13, MSH6, MIS18A, LBR, IDH1, MAP3K4, SELE, SLIRP, COG7,
TRAP1, TARBP1, NASP, UQCR10, CDK2, GAMT, KIF14, C2CD5, ATP7B, CDCA3, MGST2, CDKN3, MRPL19, NCAPH, PEG10, TOR1AIP2, VKORC1, SLC37A4, ERH, CDKN1B, LIME1, SNRNP40, OIP5, AURKA, TMEM9B,
NNT, SCARB1, POLR2L, MCM10, ANAPC1, DCPS, CASP3, POP5, PAGR1, NENF, NDUFA1, REV3L, PIMREG, TBC1D10C, PLS1, RPN1, PARN, PSMB3, SACM1L, DCK, AKAP8, NUP210, GPD1L, SYNE2, PEPD,
URB2, RNASE7, EMC9, QPRT, SRSF3, PFN1, MYH10, CTSC, HMGN3, NELFCD, TPM1, NDUFB3, PRUNE1, SPCS1, HNRNPM, NDUFC1, SLC27A5, PRRC1, TENT5C, DNMT3B, MRPL23, CCS, HADH, HSD17B8, PTTG1,
NUP43, PACSIN3, LAP3, PEBP1, HNRNPA2B1, KIF15, TMX1, LMNB1, NDUFB6, LYRM1, TMCO1, GCSH, NUDT1, VPS28, NDUFS7, BLMH, NDUFS3, PSMB6, RBM14-RBM4, NDUFS6, KIF4A, UTP20, NUP107, DNAAF2, KDM3A,
TCEAL4, HSD17B10, UBL5, FIS1, CTSV, LDHC, TUBA1B, DLGAP5, IFT81, MNAT1, RMI1, NFKBIA, SDF2L1, SRSF7, CPNE3, SLC25A20, SLC2A4RG, GCH1, QTRT2, UBP1, NUP62, ASPSCR1, TENT5A, GINS2, SHCBP1,
PDIA5, NPC2, CBR1, CCDC15, XPO1, NIPSNAP1, ZWINT, USP6NL, PFAS, RAD51AP1, SNRPF, ASF1A, PUF60, PDZK1, PPP4C, UBE2N, GPS1, AGMAT, SERPINF1, PRDX5, NAA15, MLLT10, CHRNB1, DEXI, DDX46,
PAXIP1, BOLA2B, SNRNP25, DCPH1, DUT, QDPR, PRPF4, STIMATE, DCP2, ORC6, UQCRQ, KANSL1, GEMIN6, PPA2, DHRS2, ANKRD17, NEK4, POLA1, SRSF1, AHCY, SHMT1, FUS, FANCI, MRGBP, NME4,
ATOX1, FAM174C, RUVBL2, COX17, SLC30A10, GINS1, GTF2E1, ANXA7, PPIH, HSPE1, PPP1CA, TRIM52, COX6B1, MTCH2, C1QTNF3, BCL7C, CLU, LSM7, CTNNBL1, SIRT3, RBM25
